Gene list: ADAM15
Species: Homo sapiens
Database: Harmonizome dataset LINCS L1000 CMAP CRISPR Knockout Consensus Signatures
Description: ADAM metallopeptidase domain 15. The protein encoded by this gene is a member of the ADAM (a disintegrin and metalloproteinase) protein family. ADAM family members are type I transmembrane glycoproteins known to be involved in cell adhesion and proteolytic ectodomain processing of cytokines and adhesion molecules. This protein contains multiple functional domains including a zinc-binding metalloprotease domain, a disintegrin-like domain, as well as a EGF-like domain. Through its disintegrin-like domain, this protein specifically interacts with the integrin beta chain, beta 3. It also interacts with Src family protein-tyrosine kinases in a phosphorylation-dependent manner, suggesting that this protein may function in cell-cell adhesion as well as in cellular signaling. Multiple alternatively spliced transcript variants encoding distinct isoforms have been observed. [provided by RefSeq, Jul 2008] (NCBI Entrez Gene Database, 8751)
Link: https://ncbi.nlm.nih.gov/gene/8751
Set type: gene perturbation
Association: gene-gene associations by differential expression of gene A following perturbation of gene B
Measurement: gene expression by L1000 assay

Increased expression (250):
IFI27, NFATC3, MT1F, MT1H, MT1E, RNF167, MT1G, CRABP1, S100P, GPM6B, TFPI, MT1HL1, ALCAM, ADI1, CTSC, ISG15, SRGN, MT2A, TMEM100, PEG3, IFIT1, MT1X, CHAC1, IFI6, CXCL12,
IL1R1, DKK1, LRRN3, LMO2, NTRK2, PIP5K1B, FABP5, NEBL, IFI44L, LY75, LYZ, HERC5, IFI44, RNASET2, DNAJA3, P2RY14, PENK, OAS1, CSRP3, PDIA3, TPBG, SLC26A3, TCIM, IL17RB, PAH,
CXCL2, HIGD1A, FABP1, RAB21, ABAT, BDH2, ASCL1, FABP4, HSPH1, COL14A1, ID3, CLU, COG7, ACTA2, HOMER1, DLK1, CADM1, PKIA, PON2, FBLN5, ALDH1A2, RELN, DNAJC12, CH25H, ATRAID,
BTG3, TMT1A, IFIT3, LYVE1, SLC6A14, MAB21L2, ITIH5, ACP5, DHRS2, HNMT, PTPRN2, IL33R, RPA3, ANXA3, KCNJ16, CARHSP1, OGN, GNAS, HSPA8, C7, PRPS2, SPARCL1, ADIRF, FGFR1, GATM,
ELF1, GPR171, DEFB1, GNG4, SERPINA1, NAP1L3, TYRP1, RPS6KA2, OASL, CEACAM1, SLC2A10, MT1M, PADI2, MAGT1, GREB1, CAPN6, ID4, BIRC3, ARID4A, VEGFD, PDE4B, BANK1, IFIT5, TSPAN31, CD59,
SNAP23, EDNRB, HBB, AREG, NFIB, ROBO1, CLDN10, GALNT12, SLC35G2, ERP44, OLFM4, TOX, ELF5, PIPOX, PLIN2, KYAT3, TLE4, MMP12, OLFML3, ASS1, MSMO1, SLC5A6, H2BC5, JAM2, PITX3,
UXT, SCRG1, MYO1C, SCGB1D2, CLIC5, RIGI, COX7B, AQP1, FABP7, TRAT1, MRPL19, SELE, SH3YL1, HTR2B, UQCRC2, DIO2, PBX1, LCP1, RASSF2, ARL6IP1, MAT2B, ATP5MC3, MX1, IFT25, DMAC2L,
FRZB, ATP5F1E, CEACAM5, NUP37, GGH, TM4SF1, RPS27L, BST2, NSL1, HERC6, SORD, LYRM1, IFIT2, COX7A2L, JCHAIN, ODAM, ARMCX6, ATP10B, OAS2, HOPX, ANXA1, CDR2, PLPBP, GPX1, SST,
DNASE1L3, TBC1D15, EIF1AY, GLIPR1, IFITM1, QPRT, ADAMTS5, OLFM1, NEDD9, MSX1, VAMP8, CD36, ZBTB10, HSPB1, SKIC8, GABRP, CHGB, SGCE, GRAMD2B, PLSCR1, ASF1A, FCGBP, TRAF4, CPVL, PPIF,
COLEC11, ADH1B, NAB1, SP110, PID1, GNG5, DAXX, SCGB2A2, COL4A3, ZG16, STXBP2, RPL26L1, LGALS3, IKBKE, ZBTB20, STAT3, XYLT1, PAPPA, LDB2, SOBP, PTGDS, AOC1, CCNE2, EIF4A1, EIF4EBP1

Decreased expression (250):
MAP7, IPO13, CHP1, CNPY3, NVL, S100A8, CTSZ, YBX3, CXCL9, MMP1, CD9, SMC1A, NFKBIE, S100A9, ENO2, NBPF10, ACSL1, TLN1, AEBP1, NDRG1, PXN, TBC1D9, FASN, MBL2, FN1,
SYNE3, RCAN2, CD14, ARID1A, KIAA0930, BCAT2, CHST2, OBSL1, CA12, SH3TC1, HOXC10, DEGS1, DMXL2, SERPINF1, DEPP1, ADM, TIMP3, CTPS1, NELL2, EHBP1L1, TGFB1, LGALS2, SLC7A7, RIPK4, HOMER3,
AGAP1, CX3CR1, PPP1R1A, NXN, PGGHG, TPD52L1, PHLDA2, GALNT14, SSBP2, SLC4A2, KRAS, TYMP, KIF5B, KRT15, MAOA, PRAME, AKAP8L, NKX3-1, GRAMD4, PTK2B, ADCY1, PKM, PILRB, SMARCA4, PIEZO1,
EFNA1, COPB2, KRT14, RXRA, RNH1, SFN, BSG, ERBB3, PRKAR2B, RIT1, CPSF4, FBN2, FLOT1, PYGL, APMAP, SLAMF7, GPNMB, ANGPTL4, PFKM, CTBP2, ACIN1, PLAAT4, HLA-DQA1, TNNT1, SKIC2,
EMP3, MSMB, INHBA, NREP, STK26, SLC6A8, CDC34, PDE4DIP, LRRC15, ETS2, CBX1, MEST, NAPA, IRAK1, DUSP4, DCAF6, HOXB2, KRT6A, JUP, AHNAK, NOTCH3, NID2, SPRR1B, MZB1, MBTPS1,
SPATA20, CXCL11, KRT19, LAMB1, DAPK1, FEM1B, CBX6, MN1, TBCD, ENC1, ATXN10, UBE3C, BUB1B, CASP2, KTN1, CASP10, DSP, RAB40B, ALDH3A2, TRIM13, MYO6, MYC, KLHDC3, CYP2B6, NCOR2,
PFKFB3, SSH1, DNMT1, DSE, EML3, GPR88, STRN4, NOTCH2, TMEM158, CST1, SNRNP70, ADA, BAHCC1, NFE2L1, FCGR2A, MARCHF6, CSNK1E, MTMR3, KPNB1, ABCF1, POLR2E, MUC4, EHD2, GSE1, GALNT7,
MB, ZFP36, SLC29A1, MFAP2, SCD, KCNS3, PSRC1, CUL7, TLK2, PAXIP1, BICD2, XCL1, CELSR1, ZBTB18, PHACTR1, ABCC4, SHTN1, FAM234B, BRD2, KIF1B, FADS1, IMPA2, SRD5A1, OGDH, PLK2,
CTNND1, PTP4A3, USP48, SFTPB, EPHB6, CREB1, LONP1, CEL, SLC3A1, PXDN, EIF4G3, SULF1, MGAT4B, TPM2, RAPSN, PMM1, SHROOM2, ACACA, SLC22A1, ELN, FAAP100, TNK2, EIF3B, CREBL2, SMYD3,
TBC1D16, GCLC, TRIB3, STX1A, PKN1, P3H2, DUSP10, ELOVL5, GGA1, MTRR, DNAJC2, CIT, ZNF692, SHOX2, IPO9, INTS1, MAP7D1, ULK1, FBXO28, RETREG1, SNAPC4, HDAC5, TPD52, KRT13, RTN2
